Gene set: Pitavastatin (Calcium)_SW480
Species: Homo sapiens
Database: Harmonizome dataset Tahoe Therapeutics Tahoe 100M Perturbation Atlas
Description: Pitavastatin (Calcium) perturbation in SW480 cell line (Tahoe Therapeutics)
Set type: drug perturbation
Association: gene-drug perturbation associations by differential expression of gene following drug perturbation
Measurement: gene expression by RNA-seq

Increased expression (100):
- ITPR2 (inositol 1,4,5-trisphosphate receptor type 2)
- MYH9 (myosin heavy chain 9)
- ABHD2 (abhydrolase domain containing 2, acylglycerol lipase)
- INTS6 (integrator complex subunit 6)
- KLF6 (KLF transcription factor 6)
- RPL3 (ribosomal protein L3)
- KMT2C (lysine methyltransferase 2C)
- DSPP (dentin sialophosphoprotein)
- KDM6A (lysine demethylase 6A)
- PPP1R15A (protein phosphatase 1 regulatory subunit 15A)
- ATXN1 (ataxin 1)
- UBE2H (ubiquitin conjugating enzyme E2 H)
- DIAPH3 (diaphanous related formin 3)
- AHNAK (AHNAK nucleoprotein)
- NEBL (nebulette)
- MAP1B (microtubule associated protein 1B)
- NUMA1 (nuclear mitotic apparatus protein 1)
- KIF16B (kinesin family member 16B)
- SPAG9 (sperm associated antigen 9)
- MAP4 (microtubule associated protein 4)
- FNDC3B (fibronectin type III domain containing 3B)
- HSPA8 (heat shock protein family A (Hsp70) member 8)
- SAMD4A (sterile alpha motif domain containing 4A)
- AFDN (afadin, adherens junction formation factor)
- ARGLU1 (arginine and glutamate rich 1)
- PCLO (piccolo presynaptic cytomatrix protein)
- RBM33 (RNA binding motif protein 33)
- PLEC (plectin)
- KLC1 (kinesin light chain 1)
- FOXO3 (forkhead box O3)
- NR6A1 (nuclear receptor subfamily 6 group A member 1)
- SPTAN1 (spectrin alpha, non-erythrocytic 1)
- HSD17B12 (hydroxysteroid 17-beta dehydrogenase 12)
- MSN (moesin)
- CTNND1 (catenin delta 1)
- OGT (O-linked N-acetylglucosamine (GlcNAc) transferase)
- TRIO (trio Rho guanine nucleotide exchange factor)
- ZFC3H1 (zinc finger C3H1-type containing)
- NCAPG2 (non-SMC condensin II complex subunit G2)
- RHOB (ras homolog family member B)
- SMG6 (SMG6 nonsense mediated mRNA decay factor)
- OGA (O-GlcNAcase)
- DYNC1H1 (dynein cytoplasmic 1 heavy chain 1)
- RPSA (ribosomal protein SA)
- NPM1 (nucleophosmin 1)
- GRB10 (growth factor receptor bound protein 10)
- AKAP13 (A-kinase anchoring protein 13)
- CNOT1 (CCR4-NOT transcription complex subunit 1)
- CKAP5 (cytoskeleton associated protein 5)
- LUC7L3 (LUC7 like 3 pre-mRNA splicing factor)
- UBR5 (ubiquitin protein ligase E3 component n-recognin 5)
- ANKRD36 (ankyrin repeat domain 36)
- KLF7 (KLF transcription factor 7)
- HERC1 (HECT and RLD domain containing E3 ubiquitin protein ligase family member 1)
- HMGB2 (high mobility group box 2)
- H1-4 (H1.4 linker histone, cluster member)
- ZBTB43 (zinc finger and BTB domain containing 43)
- H1-2 (H1.2 linker histone, cluster member)
- ANO10 (anoctamin 10)
- RAB6A (RAB6A, member RAS oncogene family)
- ZFAND3 (zinc finger AN1-type containing 3)
- CAMTA1 (calmodulin binding transcription activator 1)
- PRPF8 (pre-mRNA processing factor 8)
- MAGI3 (membrane associated guanylate kinase, WW and PDZ domain containing 3)
- MAST2 (microtubule associated serine/threonine kinase 2)
- GPRC5A (G protein-coupled receptor class C group 5 member A)
- DENND5A (DENN domain containing 5A)
- NFE2L1 (NFE2 like bZIP transcription factor 1)
- UBAP1 (ubiquitin associated protein 1)
- ZC3HAV1 (zinc finger CCCH-type containing, antiviral 1)
- DSCAM (DS cell adhesion molecule)
- RABGAP1 (RAB GTPase activating protein 1)
- NCKAP1 (NCK associated protein 1)
- MBOAT2 (membrane bound glycerophospholipid O-acyltransferase 2)
- GIGYF2 (GRB10 interacting GYF protein 2)
- DMTF1 (cyclin D binding myb like transcription factor 1)
- CNTNAP2 (contactin associated protein 2)
- KANSL1L (KAT8 regulatory NSL complex subunit 1 like)
- RHOA (ras homolog family member A)
- USP9X (ubiquitin specific peptidase 9 X-linked)
- MARK3 (microtubule affinity regulating kinase 3)
- CYTH1 (cytohesin 1)
- PCBP3 (poly(rC) binding protein 3)
- MICAL2 (microtubule associated monooxygenase, calponin and LIM domain containing 2)
- MYO5B (myosin VB)
- ST18 (ST18 C2H2C-type zinc finger transcription factor)
- DNAJC15 (DnaJ heat shock protein family (Hsp40) member C15)
- MAST4 (microtubule associated serine/threonine kinase family member 4)
- STRN3 (striatin 3)
- CPNE1 (copine 1)
- CEP128 (centrosomal protein 128)
- COPA (coat protein complex I subunit alpha)
- NUP58 (nucleoporin 58)
- PHYHIPL (phytanoyl-CoA 2-hydroxylase interacting protein like)
- RPS18 (ribosomal protein S18)
- SERINC1 (serine incorporator 1)
- ZEB1 (zinc finger E-box binding homeobox 1)
- BSDC1 (BSD domain containing 1)
- KIDINS220 (kinase D interacting substrate 220)
- RFFL (ring finger and FYVE like domain containing E3 ubiquitin protein ligase)

Decreased expression (100):
GAPDH NKD1 RPS6 TPT1 ROBO2 HSP90AA1 RPL35A PTMA ACTG1 CCND1 MAML2 PABPC1 SLC2A3 SERPINE1 ACTN4 PHLDA1 PDE4D AKAP12 CDK6 DCBLD2 TMSB10 EGR1 RPS8 NFAT5 LDHA
VIM ANXA2 LOC102724023 TMEM123 RPS13 NAV2 HSPD1 POTEF TPM4 MT2A HMGA1 KRT18 SKAP1 SEMA3A EEPD1 RPLP1 THOC2 ZMYND8 RPS24 PPFIBP1 VCL DUSP6 PFN1 POLR2A BCL2L1
CTDSPL RPS23 RPL36A RPLP0 BPTF ENO1 PGK1 SLC38A1 PRAG1 SMARCC1 CEMIP SYT1 CBX3 RUNX1 S100A10 OXR1 KPNB1 RPL37 YWHAB TEAD1 SPATA13 ANKRD28 LIMS1 RPS21 ROCK2
MGAT5 MYCBP2 GLG1 RPS19 HMGB1 ITGB4 FTL HSP90B1 RPL12 ZFP36L1 DEK RPL5 RPL38 RPL19 ANO1 ABLIM1 SERBP1 EIF5B ATP5F1B RPL9 GCC2 ZBTB20 FTH1 KRT8 FRMD5
